Gene set: Aortic Valve Stenosis Sclerosis GSE138531 1
Species: Homo sapiens
Database: Enrichr library RNAseq Automatic GEO Signatures Human
Study: GSE138531
Set type: genes differentially expressed between conditions of a GEO RNA-seq study

Up-regulated or higher (249):
SLC39A10, HINT3, INMT, ATIC, ARHGAP5, KLF12, NOTCH3, PTCH2, AL589743.1, MYL9, ELAPOR2, HMCN1, PANK3, CH17-64J14.4, GUCY1A2, ITGA1, NIBAN1, MYH11, E2F3P2, OGN, TCF4, KRT14, RCBTB2, PDLIM3, NEO1,
LUM, LBH, LGALS3BP, CPZ, ASPN, COL1A1, AC005086.3, SLITRK4, SAMTOR, ZNF623, RIMBP3C, NUCKS1, ITGAV, FNDC1, CYTH3, MCAM, PCGF5, TLE4, EDIL3, TMEM87A, SEMA3A, SNX7, PAPSS2, FOS, CILK1,
AGT, DUXAP9, PDGFC, CPE, SH3YL1, SMOC2, PABPC4L, DUSP6, JPH2, LNPEP, PPP1R12B, MAP3K7CL, SYTL2, STXBP5, CHPF, ITGA2, GEM, FBXL5, CCDC102B, RPL9P8, NR2F2, CSF1R, TENT5A, PLXDC2, CTHRC1,
RBM4B, SESN3, SSPN, SPATA18, ZNF208, HTRA1, CMTM6, OLFML2B, BTN3A3, RAB37, APCDD1L, KIF5B, FLNC, SCARB2, SKIL, WWTR1, FBN2, SACS, OGFRL1, UACA, LTBP2, COL8A1, ITGA11, NAB1, TRO,
COL18A1, SLC40A1, OAT, PSMB9, ITGBL1, RARRES2, MYLK, MICAL2, ITGB1, PDE5A, RARB, ACTA2, GDPD5, TMTC3, THBS2, RGPD6, RNF152, RYK, GAS6, ZNF638, COXFA4L2, MXRA5, MSRB3, GLIS2, LYPLAL1,
OSBPL8, RNF11, LAMP5, DSP, DSTN, ZMAT3, MGAT5, PCDH12, ANTXR1, BMS1P22, CNN1, AFAP1, PLCG2, COL5A2, FOSB, RRAD, OLFML1, CYSLTR2, DENND2B, SGCD, COL5A1, NDRG3, GXYLT1, CDR2, PDE3A,
IGIP, EPS15, COL4A1, RP11-108A14.2, SFRP4, TP53INP1, COL3A1, MARCKS, JUN, SMN2, TMEM107, SQLE, UBL3, EPSTI1, TENM4, IGFBP3, FEM1B, PSORS1C1, BRINP1, NR3C1, PRKAB2, GUCY1A1, SULF1, WDR74, HTR2A,
COL1A2, CHSY3, INHBA, RAB23, MEF2C, PGF, IFIT3, IRAG1, CCNG1, COL14A1, TPM1, FBLIM1, EIF4A2, SH3GLB1, EPPK1, CCDC80, TTC39B, STAT1, DDX60, ERBB4, F2R, RGS5, TAGLN, KRT17, MAP3K1,
DCBLD2, CACNA1H, SEMA5A, FHL2, ZNF677, RP11-903H12.5, PDLIM5, JAG1, HDAC9, RPL7A, RPL39, TMPO, AKAP6, NTM, TOMM70, HNRNPLL, CDH2, LRRC17, COL12A1, CDC50A, STIMATE-MUSTN1, MACO1, RPS3A, EMB, CPED1,
SNURF, CTD-2116N17.1, PALLD, SPARC, FRAS1, FCGBP, RAB33B, SBDS, AHR, PLS3, PPP1R14A, LMO7, SPRED1, CCN2, PCDH18, DDB2, CDC14B, PAWR, FAT4, CTB-159G17.4, COL4A2, BAG2, FAT1, GBP1

Down-regulated or lower (250):
ABCA1, AC004813.1, AC008565.1, AC009299.4, AC010091.1, AC079753.4, AC156455.2, ACKR2, ACKR3, ADAM32, ADAMTSL3, ADAP1, ADCY4, AGO2, AKR1B1, AL023806.1, AL596220.1, ALDH3A1, ANKRD30BL, ANXA8L1, AP002962.1, APOE, ARHGAP15, ARL10, ASB3,
ASTN2, ATOH8, ATP10B, ATP9B, ATXN3, BAIAP2, BIN2, BLOC1S6, BMPER, BORCS8, BTBD19, C5AR2, CACNG8, CCDC122, CCDC144A, CCDC144BP, CCDC169, CDK11A, CECR2, CELF4, CFAP54, CLN5, CRLF1, CSMD1, CSTPP1,
CYP46A1, CYSLTR1, DDIT4, DGKA, DNAJC10, DNTTIP2, EFHC1, EPB41L4A, EYA3, FAM111B, FAM120C, FAM228B, FAM241A, FBXO15, FBXW12, FCRL5, FGFBP2, FGFR3, FGR, FLRT2, FRK, FSIP2, GABRA2, GABRP, GADD45B,
GLDN, GNRHR2, GPRC5A, GPX3, GRAMD4P3, GRM2, GSG1L, GSTO2, GYG2P1, HAND2, HHLA1, HIF3A, HK2, HLA-F, HLA-V, HNRNPA3P15, HNRNPA3P5, HOXB13, HP, HSPA12B, HTN1, IFT81, INTU, ITGA10, ITGB4,
JADE1, KCNE4, KCNJ5, KCNJ6, KCNK6, KDELR1, KIAA1328, KPNA5, KRT26, KXD1, KYNU, LPL, LRP1B, LRRK1, LSAMP, LSR, LST1, LTBR, MAB21L3, MACC1, MARCO, MC2R, MCF2L2, MECOM, MGAT4C,
MGST1, MIPOL1, MLPH, MOBP, MORC4, MROH7, MT-ATP8, MT-ND2, MT-ND6, MT1X, MTATP6P9, MTND1P23, MTND5P27, MTND5P30, MTND5P9, MTND6P4, MTRFR, MUC12, MUC6, MUC7, MYLK3, MYO7B, NAV3, NDP, NDRG4,
NEDD4, NME7, NOPCHAP1, NOSTRIN, NOVA2, NPEPL1, NRN1, NUPR1, ORC4, P4HA2, PCSK5, PDE10A, PDK4, PGM5P2, PIPSL, PKHD1L1, PKN3, PKP2, PLA2G7, PLCXD3, PLIN2, PLXNA4, PNPLA2, POM121L9P, POTEC,
POU2AF1, PPIAL4G, PPM1H, PPP1R12C, PRICKLE4, PRKCB, PTPRZ1, RARRES1, RBM47, REL, RNFT2, RP11-409K15.1, RP11-47I22.4, RP11-505K1.1, RP11-536C10.3, RP11-65B23.3, RP11-749H20.3, RPAP2, RPGR, RPS6KA2, SCD5, SCGB3A2, SCIN, SEPTIN7P2, SGSH,
SHANK1, SHANK3, SHISA9, SLC19A2, SLC27A3, SLC38A6, SLC43A3, SLC4A5, SLCO4A1, SLITRK2, SLX1A, SNX5P1, SOD2, SOX10, SPACA6, SPINK9, SPP2, SRD5A1, STARD8, STK3, STK33, STX4, STXBP2, SULT1B1, SZT2,
TAC4, TBC1D2, TBC1D8B, TCTN1, TECTA, TIE1, TLE2, TMEM212, TMEM45A, TNR, TRAPPC3L, TRHDE, TTC7B, UNC5D, VIT, WDPCP, XKR4, ZBTB16, ZDHHC15, ZNF280D, ZNF480, ZNF585B, ZNF66, ZP2, ZSCAN30
